SCN5A
Homo sapiens, Harmonizome dataset LINCS L1000 CMAP CRISPR Knockout Consensus Signatures

sodium channel, voltage gated, type V alpha subunit. The protein encoded by this gene is an integral membrane protein and tetrodotoxin-resistant voltage-gated sodium channel subunit. This protein is found primarily in cardiac muscle and is responsible for the initial upstroke of the action potential in an electrocardiogram. Defects in this gene are a cause of long QT syndrome type 3 (LQT3), an autosomal dominant cardiac disease. Alternative splicing results in several transcript variants encoding different isoforms. [provided by RefSeq, Jul 2008] (NCBI Entrez Gene Database, 6331)

Link: https://ncbi.nlm.nih.gov/gene/6331
Set type: gene perturbation
Association: gene-gene associations by differential expression of gene A following perturbation of gene B
Measurement: gene expression by L1000 assay

Increased expression (248):
MAP7, METRN, TPD52L1, LTF, CD9, CLU, KRT7, SLC38A1, ID1, TNNT1, CSGALNACT1, S100P, PPP1R3C, RHOB, GLIPR1, HMGCS2, S100A8, SCRG1, TIMM22, SLC1A1, AMH, S100A12, RHOBTB3, MYBL1, MXRA7,
DNAJA3, ANXA6, CSRP3, TARP, SLC27A2, PTGER4, HTRA1, SAP30, RND3, SPINK2, GPRC5A, CALB1, CYTH1, DAB2, MB, CTSD, NUDT9, ARPC1B, BASP1, CLGN, AK1, ALCAM, DHRS2, SPOCK1, MICAL2,
EPB41L4B, CYP1B1, CLIC3, TMEM158, HACD1, IGFBP6, CRYAB, MN1, ALOX5, RAD23B, S100A9, EXT1, NRCAM, SGK1, NPR3, AMIGO2, RPS4Y1, GALNT3, XYLT1, SLC2A5, ACTC1, MNAT1, MYBPC1, DKK1, VAMP8,
IL13RA2, FST, NTRK2, PRUNE2, CDC42EP3, OSR2, INHBA, ACTA1, EREG, EMP3, SLCO1B3, RRAGA, HOMER3, SRD5A1, PENK, TSPO, GFAP, CPA3, BMP2, AOX1, MAGEA3, SAMSN1, NPY, MYL1, FHL1,
TYMS, SLC14A1, RAB29, FTH1, SLN, ARPC5L, EVI2A, ECM1, TLE4, CKM, ID3, NEAT1, TUFT1, KAZN, TRAPPC3, GALNT1, DNAJC7, TUBA4A, MPO, ITGA8, GBP1, DSE, COL4A3, FEZ1, QDPR,
KLHL41, IFI30, STAT4, TPM4, PGAM1, EHHADH, PFDN6, PRKD3, ADRB2, ODC1, PDCD6, CD38, NNMT, MYL2, PDAP1, EIF1AY, KLF2, RRAGD, CEMIP, CDC20, NEFH, SMURF2, MYOT, AKR1B1, HMGCS1,
CTSS, HMGN5, AMACR, HBD, ERBB4, GGT1, ENO3, RAI14, WT1, TCEAL4, PSAP, HAVCR1, CEACAM6, GRIA2, KCNJ16, DNAJC12, RRS1, PIP5K1B, MEST, SERPINE2, CHST15, TAX1BP3, PSMB7, CLC, COQ8A,
SERHL2, EMC6, ATP8A1, DIAPH1, PTK2B, COG7, TGFB1, CITED2, VSIG4, MGAM, ENC1, CKS2, ZBTB38, CDR2, PYGB, ZNHIT1, IFI35, NACC2, BMP6, RNF146, CXCL13, MLLT3, CXCL11, H2BC5, TTN,
DLK1, AP1S1, MYH3, SNX6, SDF4, HIRA, SLC17A3, CD59, TPSAB1, G6PD, GCAT, TNNC1, CRISP3, TNNC2, GMPR, TFPI2, PXDN, MFAP3L, CHI3L1, COA3, FPR1, HPGDS, TES, GOLM1, ZBED2,
GPX3, FAM171A1, ADO, PSMB9, NDUFS6, MYH2, AVPI1, SNAI2, ACP5, BAMBI, FERMT1, UAP1, MSMB, NOTCH1, KDM5D, PAGE4, GLB1, VEGFA, NDNF, NKX3-1, NRXN2, IGFBP2, MRPS12

Decreased expression (250):
A2M, XIC, LSM5, RGCC, COL15A1, CXCL14, RGS5, SPRED2, WDR7, SERPINF1, SPRY4, PLAT, PDHX, CD93, SELENOP, GPC3, NOTCH3, MX1, ANO1, CLEC2B, CXCL8, SPINK5, TCF4, UCP2, HOXC6,
COL3A1, PRKDC, TXLNA, ENO2, MCF2L, MGP, ASPN, SPRY1, CDH1, COL18A1, SPRR1B, MAN2A1, SCNN1A, LORICRIN, CRABP2, MX2, FLT1, MXRA5, TYRP1, CALML3, CHD9, TRPM4, NID1, SPINK1, ASAP1,
PLXDC1, SLC2A3, NRN1, DDX21, GNAS, HLA-DRB1, KRT2, COL5A2, CD36, ADGRF5, SPON2, BEX1, ANKRD11, VWF, HLA-B, IGFBP5, FCGBP, ETFB, SPRR1A, MAP2K6, ITGA6, IL6ST, EIF2S3, KRT1, ITIH5,
WFDC2, SERPINB4, TIMM17B, TGFBR2, GAB2, SPRR2B, C3, COL6A2, MTUS1, ALDH7A1, RAPSN, TMEM204, SHTN1, MAOA, CCL20, TUBB2A, ASRGL1, NPEPL1, ATP6V1D, EMP1, TGFBR3, FABP4, LY6D, ADGRL2, GAA,
TRIM44, HAL, CD74, LSR, CDH5, BCAT1, ETV4, SEMA3G, LAMP5, CHSY1, FBXW7, TIMP3, NHS, DTX4, FCGRT, RORA, S100A2, PER3, DEFB1, CHRNA3, SPRR3, HLA-DPA1, PTP4A3, PRAME, PALMD,
KCNJ2, ASPH, PMAIP1, PTGER3, MPZL2, STC1, SVEP1, IFI44L, CA2, SLURP1, ETV5, DCTN4, KDM6A, TFF3, PCGF2, HOMER2, ATP1A1, C1S, JAG2, PCMTD2, ALDH1A1, OLFM1, KCTD12, DYNC1H1, FGB,
MSX1, ARID1A, THBS2, RUFY3, COL6A1, KPNB1, AVL9, GOLGA8A, CX3CL1, PANK3, DEGS1, EGLN3, PTCH1, RREB1, C2CD5, KLK10, EGR3, MATN2, CFI, THBD, FABP5, GABBR1, MDK, APOE, COX7A1,
KLK7, KPNA6, DSC1, HSD17B4, MMP11, TM7SF2, PDZD2, TRIM22, PTK2, OLA1, RBM25, BST2, EMP2, UBR5, CA12, LPP, THBS4, UBE2E3, DAXX, TNS3, IGF1R, PHIP, AZIN1, FERRY3, TMEM255A,
TNS1, NCOR2, PTGS1, EIF4G1, CTSH, TMEM135, TFPI, EHF, PEG3, DOCK1, ARL5A, NES, TLK1, HOMER1, CALD1, EIF3M, ARAP3, NNT, IFI27, COL6A3, KRT14, MEX3C, CLEC11A, SLC47A1, HSPG2,
ACSL1, CD200, SLC46A3, SERPINB3, SKAP2, BRD4, EPS8, CDSN, MUC5B, KLK11, CPQ, LCP1, FGG, RNPS1, MXRA8, PABPC3, RBM5, CD209, NTRK3, SOX17, LAMA4, ADCY1, C1orf54, CXADR, RAB25
